Gene list: eldeline-3831
Species: Homo sapiens
Database: Harmonizome dataset CMAP Signatures of Differentially Expressed Genes for Small Molecules
Set type: small molecule perturbation
Association: gene-small molecule associations by differential expression of gene following small molecule perturbation
Measurement: gene expression by microarray

Increased expression (99):
ABHD2 ALDOB APBA1 ARNT ARTN ATP11A AUTS2 BICDL1 CBLIF CDK18 CEND1 CFHR4 CLIP4 COL1A1 COL8A2 CREBZF CRYM CTIF CYTH1 DAB2 DAPK3 DCAF13 DGCR8 DHX34 DOK4
DST DTNB EPHA5 EPHB2 FGF22 FKRP FUS GP2 HERC4 HEXA-AS1 HFE HIVEP3 HLA-DMB IL1R2 KCNQ3 KLHL22 KRT19P2 LUZP4 MAP2K7 MAU2 METTL16 MFSD6 MIR9-1HG MOB3B MRPL41
MVB12B NAB2 NFATC1 NFKBIB NR6A1 NTF3 ORAI2 PAIP2B PCBP3 PCDH1 PCM1 PCNX2 PHLPP2 PML PPIL2 PPP4R4 PSD4 PTPN11 PTPN22 PXDC1 SCAND2P SCG2 SCN11A SCYL2 SFI1
SLC16A3 SLC22A7 SLC6A11 SP1 SRC SRCAP ST3GAL4 STEAP4 SULT4A1 SYNE1 TAB1 TBC1D22B THBS1 TMT1A TNFRSF1B TNFRSF25 TOB2 TRA2A TRIO VEGFA XIAP ZEB1 ZER1 ZNF324

Decreased expression (98):
- SLC26A6 (solute carrier family 26 member 6)
- ZSCAN2 (zinc finger and SCAN domain containing 2)
- KIAA0894
- ECHDC2 (enoyl-CoA hydratase domain containing 2)
- VPS33A (VPS33A core subunit of CORVET and HOPS complexes)
- MTA2 (metastasis associated 1 family member 2)
- PMEL (premelanosome protein)
- HSD17B14 (hydroxysteroid 17-beta dehydrogenase 14)
- SSBP3 (single stranded DNA binding protein 3)
- FAM76A (family with sequence similarity 76 member A)
- CCDC71 (coiled-coil domain containing 71)
- GPR157 (G protein-coupled receptor 157)
- AKAP12 (A-kinase anchoring protein 12)
- SSR3 (signal sequence receptor subunit 3)
- C22orf46P (chromosome 22 open reading frame 46, pseudogene)
- PLA2G3 (phospholipase A2 group III)
- LHPP (phospholysine phosphohistidine inorganic pyrophosphate phosphatase)
- GUSBP3 (GUSB pseudogene 3)
- FHIP2B (FHF complex subunit HOOK interacting protein 2B)
- KDM5C (lysine demethylase 5C)
- RNF122 (ring finger protein 122)
- SLC22A4 (solute carrier family 22 member 4)
- C19orf73 (chromosome 19 open reading frame 73)
- THRAP3 (thyroid hormone receptor associated protein 3)
- PLEKHO2 (pleckstrin homology domain containing O2)
- PPP3R1 (protein phosphatase 3 regulatory subunit B, alpha)
- ITGA3 (integrin subunit alpha 3)
- DHDDS (dehydrodolichyl diphosphate synthase subunit)
- NPTX1 (neuronal pentraxin 1)
- HDAC5 (histone deacetylase 5)
- SHARPIN (SHANK associated RH domain interactor)
- UNC93B1 (unc-93B1 regulator of TLR signaling)
- H4C3 (H4 clustered histone 3)
- KBTBD11 (kelch repeat and BTB domain containing 11)
- CNNM1 (cyclin and CBS domain divalent metal cation transport mediator 1)
- ELSPBP1 (epididymal sperm binding protein 1)
- LHX6 (LIM homeobox 6)
- SDC3 (syndecan 3)
- ACTL8 (actin like 8)
- KPTN (kaptin, actin binding protein)
- ZNF358 (zinc finger protein 358)
- LGALS4 (galectin 4)
- B4GALT2 (beta-1,4-galactosyltransferase 2)
- USB1 (U6 snRNA biogenesis phosphodiesterase 1)
- DENND2B (DENN domain containing 2B)
- DNAJA4 (DnaJ heat shock protein family (Hsp40) member A4)
- NKX3-2 (NK3 homeobox 2)
- VPS50 (VPS50 subunit of EARP/GARPII complex)
- PLCD1 (phospholipase C delta 1)
- TESC (tescalcin)
- ZNF484 (zinc finger protein 484)
- FSD1 (fibronectin type III and SPRY domain containing 1)
- DNAL4 (dynein axonemal light chain 4)
- ENOX1 (ecto-NOX disulfide-thiol exchanger 1)
- PCDHB13 (protocadherin beta 13)
- ZNF365 (zinc finger protein 365)
- EGFL7 (EGF like domain multiple 7)
- MPP3 (MAGUK p55 scaffold protein 3)
- CLCN6 (Cl-/H+ antiporter 6)
- H2BC17 (H2B clustered histone 17)
- LARP6 (La ribonucleoprotein 6, translational regulator)
- H1-3 (H1.3 linker histone, cluster member)
- H1-5 (H1.5 linker histone, cluster member)
- NOCT (nocturnin)
- CD83 (CD83 molecule)
- TGFB1I1 (transforming growth factor beta 1 induced transcript 1)
- CES3 (carboxylesterase 3)
- ZNF446 (zinc finger protein 446)
- ZNF41 (zinc finger protein 41)
- CLSTN2 (calsyntenin 2)
- TUBA3C (tubulin alpha 3c)
- CHST8 (carbohydrate sulfotransferase 8)
- IFNA14 (interferon alpha 14)
- IL22 (interleukin 22)
- TLR2 (toll like receptor 2)
- OVGP1 (oviductal glycoprotein 1)
- GAMT (guanidinoacetate N-methyltransferase)
- H2AC16 (H2A clustered histone 16)
- ZBTB44 (zinc finger and BTB domain containing 44)
- EPPK1 (epiplakin 1)
- NFKBIL1 (NFKB inhibitor like 1)
- CXADR (CXADR cell adhesion molecule)
- RAD54L2 (RAD54 like 2)
- EMID1 (EMI domain containing 1)
- CIC (capicua transcriptional repressor)
- ACAD10 (acyl-CoA dehydrogenase family member 10)
- CDK3 (cyclin dependent kinase 3)
- TGFBR3 (transforming growth factor beta receptor 3)
- ZBTB33 (zinc finger and BTB domain containing 33)
- ZBTB22 (zinc finger and BTB domain containing 22)
- ZNF639 (zinc finger protein 639)
- CTNNB1 (catenin beta 1)
- C4BPA (complement component 4 binding protein alpha)
- PREX2 (phosphatidylinositol-3,4,5-trisphosphate dependent Rac exchange factor 2)
- SLC47A1 (solute carrier family 47 member 1)
- OR7E156P (olfactory receptor family 7 subfamily E member 156 pseudogene)
- GSTA4 (glutathione S-transferase alpha 4)
- PAOX (polyamine oxidase)
